Set: LJP009 HCC515 24H-sunitinib-1.11
Species: Homo sapiens
Database: Enrichr library LINCS L1000 Chem Pert
Set type: genes differentially expressed after treatment with a drug or compound
Resource: https://clue.io/

Up-regulated or higher (31):
- STC1 (stanniocalcin 1)
- UCHL1 (ubiquitin C-terminal hydrolase L1)
- KIF20A (kinesin family member 20A)
- HSPB8 (heat shock protein family B (small) member 8)
- BEX1 (brain expressed X-linked 1)
- CCNB2 (cyclin B2)
- GRIA2 (glutamate ionotropic receptor AMPA type subunit 2)
- STK17A (serine/threonine kinase 17a)
- PIK3R1 (phosphoinositide-3-kinase regulatory subunit 1)
- AURKA (aurora kinase A)
- NEFM (neurofilament medium chain)
- ARL4A (ARF like GTPase 4A)
- NEFL (neurofilament light chain)
- GPX3 (glutathione peroxidase 3)
- NPY1R (neuropeptide Y receptor Y1)
- NDP (norrin cystine knot growth factor NDP)
- UBE2S (ubiquitin conjugating enzyme E2 S)
- SELL (selectin L)
- PSRC1 (proline and serine rich coiled-coil 1)
- TSKU (tsukushi, small leucine rich proteoglycan)
- TYRP1 (tyrosinase related protein 1)
- EDNRB (endothelin receptor type B)
- MFAP3L (microfibril associated protein 3 like)
- HDAC6 (histone deacetylase 6)
- CCL4 (C-C motif chemokine ligand 4)
- EREG (epiregulin)
- ACSL1 (acyl-CoA synthetase long chain family member 1)
- KYNU (kynureninase)
- CCNA2 (cyclin A2)
- DMD (dystrophin)
- MGLL (monoglyceride lipase)

Down-regulated or lower (33):
- CRIP1 (cysteine rich protein 1)
- TNFSF10 (TNF superfamily member 10)
- RRM2 (ribonucleotide reductase regulatory subunit M2)
- SPON1 (spondin 1)
- MDFIC (MyoD family inhibitor domain containing)
- S100P (S100 calcium binding protein P)
- CETN2 (centrin 2)
- FRZB (frizzled related protein)
- SLC5A6 (solute carrier family 5 member 6)
- H2AC6 (H2A clustered histone 6)
- THBS2 (thrombospondin 2)
- DEPP1 (DEPP autophagy regulator 1)
- HAT1 (histone acetyltransferase 1)
- EMP1 (epithelial membrane protein 1)
- MYC (MYC proto-oncogene, bHLH transcription factor)
- ASPN (asporin)
- NOL3 (nucleolar protein 3)
- COPS7A (COP9 signalosome subunit 7A)
- KRT19 (keratin 19)
- ENO2 (enolase 2)
- TIGAR (TP53 induced glycolysis regulatory phosphatase)
- NPIPB3 (nuclear pore complex interacting protein family member B3)
- PXDN (peroxidasin)
- SSPN (sarcospan)
- CAMK2N1 (calcium/calmodulin dependent protein kinase II inhibitor 1)
- YBX3 (Y-box binding protein 3)
- SPINK1 (serine peptidase inhibitor Kazal type 1)
- CFB (complement factor B)
- MX1 (MX dynamin like GTPase 1)
- SELENBP1 (selenium binding protein 1)
- EMG1 (EMG1 N1-specific pseudouridine methyltransferase)
- MTERF3 (mitochondrial transcription termination factor 3)
- SCNN1A (sodium channel epithelial 1 subunit alpha)
